Organism: Homo sapiens
Source: Harmonizome dataset LINCS L1000 CMAP Chemical Perturbation Consensus Signatures
Set type: small molecule perturbation
Association: gene-small molecule associations by differential expression of gene following small molecule perturbation
Measurement: gene expression by L1000 assay

Increased expression (1):
- PLTP (phospholipid transfer protein)

Decreased expression (4):
- MAP7 (microtubule associated protein 7)
- TLR4 (toll like receptor 4)
- CCNB1 (cyclin B1)
- SCGB1D1 (secretoglobin family 1D member 1)

Gene set: BRD-K89390280
